Organism: Homo sapiens
Source: Enrichr library LINCS L1000 Chem Pert
Set type: genes differentially expressed after treatment with a drug or compound
Resource: https://clue.io/

Up-regulated or higher (77):
- ABCB1 (ATP binding cassette subfamily B member 1)
- ACKR3 (atypical chemokine receptor 3)
- ADCY1 (adenylate cyclase 1)
- ADGRG6 (adhesion G protein-coupled receptor G6)
- ANO1 (anoctamin 1)
- ANXA4 (annexin A4)
- APOD (apolipoprotein D)
- ARMCX1 (armadillo repeat containing X-linked 1)
- BTG1 (BTG anti-proliferation factor 1)
- C14orf132 (chromosome 14 open reading frame 132)
- CAMLG (calcium modulating ligand)
- CAV1 (caveolin 1)
- CCL18 (C-C motif chemokine ligand 18)
- CCNG2 (cyclin G2)
- CD163 (CD163 molecule)
- CTDSP2 (CTD small phosphatase 2)
- CTSK (cathepsin K)
- DNAJC12 (DnaJ heat shock protein family (Hsp40) member C12)
- EFNA1 (ephrin A1)
- EIF4B (eukaryotic translation initiation factor 4B)
- ERBB3 (erb-b2 receptor tyrosine kinase 3)
- FAXDC2 (fatty acid hydroxylase domain containing 2)
- FGFR2 (fibroblast growth factor receptor 2)
- FOS (Fos proto-oncogene, AP-1 transcription factor subunit)
- FOXO4 (forkhead box O4)
- GPNMB (glycoprotein nmb)
- GRB7 (growth factor receptor bound protein 7)
- GRN (granulin precursor)
- GSN (gelsolin)
- HBP1 (HMG-box transcription factor 1)
- HSD17B11 (hydroxysteroid 17-beta dehydrogenase 11)
- HSPA2 (heat shock protein family A (Hsp70) member 2)
- ICA1 (islet cell autoantigen 1)
- IFI27 (interferon alpha inducible protein 27)
- IFI6 (interferon alpha inducible protein 6)
- IGF1R (insulin like growth factor 1 receptor)
- LETMD1 (LETM1 domain containing 1)
- LXN (latexin)
- MAFB (MAF bZIP transcription factor B)
- MAGED2 (MAGE family member D2)
- MARF1 (meiosis regulator and mRNA stability factor 1)
- MATN2 (matrilin 2)
- MTUS1 (microtubule associated scaffold protein 1)
- MXI1 (MAX interactor 1, dimerization protein)
- MXRA5 (matrix remodeling associated 5)
- MYC (MYC proto-oncogene, bHLH transcription factor)
- NEFL (neurofilament light chain)
- NOP53 (NOP53 ribosome biogenesis factor)
- NR4A2 (nuclear receptor subfamily 4 group A member 2)
- PAN2 (poly(A) specific ribonuclease subunit PAN2)
- PCMTD2 (protein-L-isoaspartate (D-aspartate) O-methyltransferase domain containing 2)
- PDCD4 (programmed cell death 4)
- PIK3IP1 (phosphoinositide-3-kinase interacting protein 1)
- PNRC1 (proline rich nuclear receptor coactivator 1)
- PROM1 (prominin 1)
- PRUNE2 (prune homolog 2 with BCH domain)
- PSD3 (pleckstrin and Sec7 domain containing 3)
- PTPN6 (protein tyrosine phosphatase non-receptor type 6)
- QPCT (glutaminyl-peptide cyclotransferase)
- RAI2 (retinoic acid induced 2)
- RFX5 (regulatory factor X5)
- RPL15 (ribosomal protein L15)
- SAT1 (spermidine/spermine N1-acetyltransferase 1)
- SELENOP (selenoprotein P)
- SERPINF1 (serpin family F member 1)
- SLC38A1 (solute carrier family 38 member 1)
- SNHG32 (small nucleolar RNA host gene 32)
- SOX4 (SRY-box transcription factor 4)
- ST6GAL1 (ST6 beta-galactoside alpha-2,6-sialyltransferase 1)
- SYT1 (synaptotagmin 1)
- TBC1D16 (TBC1 domain family member 16)
- TNFSF10 (TNF superfamily member 10)
- TNS3 (tensin 3)
- VCAM1 (vascular cell adhesion molecule 1)
- VCAN (versican)
- WDR45 (WD repeat domain 45)
- YPEL5 (yippee like 5)

Down-regulated or lower (44):
- ACOT7 (acyl-CoA thioesterase 7)
- C3 (complement C3)
- CCNE2 (cyclin E2)
- CD58 (CD58 molecule)
- CDC25A (cell division cycle 25A)
- CDC42 (cell division cycle 42)
- CDC6 (cell division cycle 6)
- CLIC3 (CLIC family member 3)
- DBI (diazepam binding inhibitor, acyl-CoA binding protein)
- DEGS1 (delta 4-desaturase, sphingolipid 1)
- DHCR24 (24-dehydrocholesterol reductase)
- DLEU1 (deleted in lymphocytic leukemia 1)
- DNM1L (dynamin 1L)
- ENC1 (ectodermal-neural cortex 1)
- ENO1 (enolase 1)
- FABP5 (fatty acid binding protein 5)
- FAH (fumarylacetoacetate hydrolase)
- FASN (fatty acid synthase)
- GINS2 (GINS complex subunit 2)
- GLRX2 (glutaredoxin 2)
- HIGD1A (HIG1 hypoxia inducible domain family member 1A)
- HLA-DQA1 (major histocompatibility complex, class II, DQ alpha 1)
- HLA-DQB1 (major histocompatibility complex, class II, DQ beta 1)
- MALL (mal, T cell differentiation protein like)
- MBOAT7 (membrane bound acylglycerophosphatidylinositol O-acyltransferase MBOAT7)
- MCM10 (minichromosome maintenance 10 replication initiation factor)
- MRTO4 (MRT4 homolog, ribosome maturation factor)
- MYBL1 (MYB proto-oncogene like 1)
- NME1 (NME/NM23 nucleoside diphosphate kinase 1)
- ODC1 (ornithine decarboxylase 1)
- PGC (progastricsin)
- PHLDA2 (pleckstrin homology like domain family A member 2)
- PLAC8 (placenta associated 8)
- POLR2L (RNA polymerase II, I and III subunit L)
- SFN (stratifin)
- SLC25A4 (solute carrier family 25 member 4)
- SLC4A4 (solute carrier family 4 member 4)
- SLC7A11 (solute carrier family 7 member 11)
- SNRNP25 (small nuclear ribonucleoprotein U11/U12 subunit 25)
- STRA13
- TFRC (transferrin receptor)
- TNNC1 (troponin C1, slow skeletal and cardiac type)
- TUBB6 (tubulin beta 6 class V)
- UCHL3 (ubiquitin C-terminal hydrolase L3)

Gene list: LJP005 MCF7 24H-GSK-1059615-1.11
